Set: Fedratinib (hydrochloride hydrate)_NCI-H596
Species: Homo sapiens
Database: Harmonizome dataset Tahoe Therapeutics Tahoe 100M Perturbation Atlas
Description: Fedratinib (hydrochloride hydrate) perturbation in NCI-H596 cell line (Tahoe Therapeutics)
Set type: drug perturbation
Association: gene-drug perturbation associations by differential expression of gene following drug perturbation
Measurement: gene expression by RNA-seq

Increased expression (89):
HSP90AA1, WAC, SERPINE1, JMJD1C, ACTG1, PTMA, HNRNPC, DNAJC5, RPS3, PABPC1, LUC7L3, RPL35A, ZNF292, SPTBN1, PTK2, YWHAZ, POTEF, DSCAM, ATXN1, MEF2A, HSP90AB1, EPS8, PLOD2, TCF7L2, NAV2,
NAMPT, RPS12, RBM39, ERO1A, TMEM123, PIK3C2A, CXCL8, ACSL3, RPS6, ERC2, KTN1, NALF1, LDHA, FTL, TXNRD1, B2M, SPAG9, NAP1L1, ERBIN, NFAT5, SMAD3, ALCAM, HERC4, SEPTIN9, GAPDH,
DCBLD2, HIF1A, RPS8, SH3D19, MKLN1, ANKHD1, P4HA1, RLF, PLCB1, GPBP1, RPS25, ELL2, MCL1, TAS2R14, RPL26, RPL12, ESYT2, DIAPH2, SRPK2, YWHAG, MED13L, MATR3, HSPH1, AKAP13, AOPEP,
HNRNPA2B1, TAX1BP1, HNRNPH1, RABGEF1, BBX, SMYD3, SIPA1L3, ASH1L, CERS6, DST, PARD3, CANX, TAF15, PDE10A

Decreased expression (86):
PDE4D, CD55, TRIO, EXT1, PSD3, CDH13, FN1, THSD4, EFNA5, HMGA2, VIM, PDLIM5, FNDC3B, STC1, SRGAP1, MAP4K4, DOCK4, SLTM, FNDC3A, TMSB10, HNRNPU, IMMP2L, FLNB, PHLDB2, LAMB3,
VCL, NDRG1, SAMD4A, KDM2A, SETD5, RORA, MBNL2, PLEKHA5, GRB10, RPL23, MYCBP2, AGAP1, NUFIP2, SLC2A13, ZC3HAV1, HSPA5, IGFBP3, ATP9B, EGFR, ITGA2, ENO1, MYO1E, GBE1, PRKCA, HSP90B1,
PRRC2C, MT2A, GOLGA4, RBPJ, PKM, RPS19, RUNX1, TBC1D8, ANXA2, RPLP1, RICTOR, HNRNPD, NBEAL1, RPL34, GMDS, COL5A1, TCF12, MARCHF7, DYRK1A, TOP1, TPT1, KMT2E, RAB1A, ZFAND3, ASPH,
LAMC1, PGK1, UBE2D3, ELOVL5, RPL37A, RPLP2, IL6ST, OGA, KMT2C, ITPR2, APP
